Gene set: BRD-A21584801_brivanib_MCF10A_3_h_3.33_um
Species: Homo sapiens
Database: Harmonizome dataset LINCS L1000 CMAP Signatures of Differentially Expressed Genes for Small Molecules
Set type: small molecule perturbation
Association: gene-small molecule associations by differential expression of gene following small molecule perturbation
Measurement: gene expression by L1000 assay

Increased expression (38):
GOLGA8B, NFATC3, SVIL, LAPTM4B, PRKACB, CAV1, NXN, CXCL5, SPINT2, QPCT, PCSK1, TGM2, LPIN1, SRSF7, SNAP25, MX1, ISG15, CHGB, TACSTD2, IRS2, FBLN5, GNA11, TRAM1, GULP1, IGFBP2,
1060P11.3, RSAD2, MGP, SLC5A6, RRS1, ADRB2, MMP7, MAN1C1, TENT5A, ACTN1, TPD52, CDC42EP3, POLG2

Decreased expression (24):
APOC1, AREG, C5AR1, CCL4, CTSH, CXCR4, EIF1AY, FOXF1, FPR1, HBB, IGHM, JCHAIN, KDM5D, OXTR, PTN, PTPRD, RPL37A, SELENBP1, SNCA, SNX10, SPARC, SPDEF, TLR4, UCP2
